Organism: Rattus norvegicus
Source: Enrichr library TG GATES 2020
Set type: genes differentially expressed in rat or human cells and tissues after a compound
Resource: https://toxico.nibiohn.go.jp/english/

Genes (150):
- Actn1 (actinin, alpha 1)
- Tcf7l2 (transcription factor 7 like 2)
- Pxylp1 (2-phosphoxylose phosphatase 1)
- Tnfaip8l1 (TNF alpha induced protein 8 like 1)
- Cfd (complement factor D)
- LOC100912167 (uncharacterized LOC100912167)
- Prkag2 (protein kinase AMP-activated non-catalytic subunit gamma 2)
- Tubb2a (tubulin, beta 2A class IIa)
- Ecscr (endothelial cell surface expressed chemotaxis and apoptosis regulator)
- Hdip1 (HDAC and MIER1 interacting protein 1)
- Tyro3 (TYRO3 protein tyrosine kinase)
- Cdc25b (cell division cycle 25B)
- Tmcc3 (transmembrane and coiled-coil domain family 3)
- Zfp704 (zinc finger protein 704)
- Khnyn (KH and NYN domain containing)
- Bhlha15 (basic helix-loop-helix family, member a15)
- TRIM34B
- Rabep1 (rabaptin, RAB GTPase binding effector protein 1)
- Hmox1 (heme oxygenase 1)
- Aldh1a1 (aldehyde dehydrogenase 1 family, member A1)
- Slc38a2 (solute carrier family 38, member 2)
- Tcf19 (transcription factor 19)
- Spink1 (serine peptidase inhibitor, Kazal type 1)
- Xpnpep2 (X-prolyl aminopeptidase 2)
- Ankrd37 (ankyrin repeat domain 37)
- Vbp1 (VHL binding protein 1)
- Edem1 (ER degradation enhancing alpha-mannosidase like protein 1)
- Ankrd33b (ankyrin repeat domain 33B)
- Arhgef26 (Rho guanine nucleotide exchange factor 26)
- Rdx (radixin)
- Cgn (cingulin)
- Ccnd1 (cyclin D1)
- Smagp (small cell adhesion glycoprotein)
- Pex11a (peroxisomal biogenesis factor 11 alpha)
- Casp4 (caspase 4)
- Acacb (acetyl-CoA carboxylase beta)
- Sh3bgrl3 (SH3 domain binding glutamate-rich protein like 3)
- Fkbp5 (FKBP prolyl isomerase 5)
- Cryl1 (crystallin, lambda 1)
- Tnfrsf9 (TNF receptor superfamily member 9)
- Ube2c (ubiquitin-conjugating enzyme E2C)
- Nrg4 (neuregulin 4)
- Zfp292 (zinc finger protein 292)
- Cxadr (CXADR cell adhesion molecule)
- Hhex (hematopoietically expressed homeobox)
- MCHM2
- Usf2 (upstream transcription factor 2, c-fos interacting)
- C5h1orf210 (similar to human chromosome 1 open reading frame 210)
- Tdrp (testis development related protein)
- Zfp455l1 (zinc finger protein 455 like 1)
- Nt5e (5' nucleotidase, ecto)
- Fgl2 (fibrinogen-like 2)
- Nfkbiz (NFKB inhibitor zeta)
- Prkcb (protein kinase C, beta)
- Lurap1l (leucine rich adaptor protein 1-like)
- Ttc8 (tetratricopeptide repeat domain 8)
- Mecom (MDS1 and EVI1 complex locus)
- Topbp1 (DNA topoisomerase II binding protein 1)
- Dhcr7 (7-dehydrocholesterol reductase)
- Il15 (interleukin 15)
- Zfp414 (zinc finger protein 414)
- Zfp688 (zinc finger protein 688)
- Slc17a3 (solute carrier family 17 member 3)
- Cd74 (CD74 molecule)
- Ncald (neurocalcin delta)
- Adgre1 (adhesion G protein-coupled receptor E1)
- Pnpla3 (patatin like domain 3, 1-acylglycerol-3-phosphate O-acyltransferase)
- Dnajb9 (DnaJ heat shock protein family (Hsp40) member B9)
- Psmb9 (proteasome 20S subunit beta 9)
- Klhl42 (kelch-like family, member 42)
- Lrsam1 (leucine rich repeat and sterile alpha motif containing 1)
- ZNF436
- Irs2 (insulin receptor substrate 2)
- Tprn (taperin)
- Pfkfb1 (6-phosphofructo-2-kinase/fructose-2,6-biphosphatase 1)
- Coq8a (coenzyme Q8A)
- Rt1-ec2 (RT1 class Ib, locus EC2)
- Pkn1 (protein kinase N1)
- Stat6 (signal transducer and activator of transcription 6)
- Phldb2 (pleckstrin homology-like domain, family B, member 2)
- Cish (cytokine inducible SH2-containing protein)
- Mybl1 (MYB proto-oncogene like 1)
- Mki67 (marker of proliferation Ki-67)
- Tom1l2 (target of myb1 like 2 membrane trafficking protein)
- Vopp1 (VOPP1 WW domain binding protein)
- Omd (osteomodulin)
- Aqp8 (aquaporin 8)
- Eprs1 (glutamyl-prolyl-tRNA synthetase 1)
- Tubb5 (tubulin, beta 5 class I)
- Fhip2a (FHF complex subunit HOOK interacting protein 2A)
- Tcf7 (transcription factor 7)
- Insig2 (insulin induced gene 2)
- Pycard (PYD and CARD domain containing)
- Nr1d1 (nuclear receptor subfamily 1, group D, member 1)
- Eif1a (eukaryotic translation initiation factor 1A)
- LOC102554026 (uncharacterized LOC102554026)
- Cldn10 (claudin 10)
- Ptprf (protein tyrosine phosphatase, receptor type, F)
- Fzr1 (fizzy and cell division cycle 20 related 1)
- Shf (Src homology 2 domain containing F)
- Tsc22d1 (TSC22 domain family, member 1)
- Osbpl3 (oxysterol binding protein-like 3)
- Gys2 (glycogen synthase 2)
- Junb (JunB proto-oncogene, AP-1 transcription factor subunit)
- Ctdspl (CTD small phosphatase like)
- Tbl1x (transducin (beta)-like 1 X-linked)
- Mtap (methylthioadenosine phosphorylase)
- Plin3 (perilipin 3)
- Pprc1 (PPARG related coactivator 1)
- Hspa1a (heat shock protein family A (Hsp70) member 1A)
- Ddhd1 (DDHD domain containing 1)
- Il1r1 (interleukin 1 receptor type 1)
- Ube2g2 (ubiquitin-conjugating enzyme E2G 2)
- Ly75 (lymphocyte antigen 75)
- Ppp2r1b (protein phosphatase 2 scaffold subunit A beta)
- Cxcl1 (C-X-C motif chemokine ligand 1)
- Egr1 (early growth response 1)
- Avpr1a (arginine vasopressin receptor 1A)
- Msh3 (mutS homolog 3)
- Kank2 (KN motif and ankyrin repeat domains 2)
- Ccn2 (cellular communication network factor 2)
- Fbn1 (fibrillin 1)
- Rab38 (RAB38, member RAS oncogene family)
- Klf9 (KLF transcription factor 9)
- Znrf1 (zinc and ring finger 1)
- Nherf1 (NHERF family PDZ scaffold protein 1)
- Prkcz (protein kinase C, zeta)
- Vim (vimentin)
- Bcl3 (BCL3, transcription coactivator)
- Ccser2 (coiled-coil serine-rich protein 2)
- Fads2 (fatty acid desaturase 2)
- Irak3 (interleukin-1 receptor-associated kinase 3)
- Coq10b (coenzyme Q10B)
- Alg2 (ALG2, alpha-1,3/1,6-mannosyltransferase)
- Socs3 (suppressor of cytokine signaling 3)
- Mylip (myosin regulatory light chain interacting protein)
- Stat3 (signal transducer and activator of transcription 3)
- Acmsd (aminocarboxymuconate semialdehyde decarboxylase)
- RGD1559600 (RGD1559600)
- Retreg1 (reticulophagy regulator 1)
- Ago1 (argonaute RISC component 1)
- Litaf (lipopolysaccharide-induced TNF factor)
- RT1-Da (RT1 class II, locus Da)
- Eppk1 (epiplakin 1)
- Cnksr3 (Cnksr family member 3)
- Sdc4 (syndecan 4)
- Maf1 (MAF1 negative regulator of RNA polymerase III)
- Iqsec1 (IQ motif and Sec7 domain ArfGEF 1)
- Lims2 (LIM zinc finger domain containing 2)
- Sgk3 (serum/glucocorticoid regulated kinase family, member 3)

Set: 9hr indomethacin
